# Hotspot L162R Ikzf3 Leukemogenesis GSE143711 1

Organism: Mus musculus
Source: Enrichr library RNAseq Automatic GEO Signatures Mouse
Set type: genes differentially expressed between conditions of a GEO RNA-seq study

Up-regulated or higher (249):
1700109H08Rik, 6820431F20Rik, A630001G21Rik, AC182748.2, Acbd3, Adamts2, Akap5, Akap9, Angptl1, Ankrd12, Apoc4, Arglu1, Arhgap11a, Arhgap31, Asb13, Atf7, Atg16l1, Atxn2, Atxn7, BC053393, BC094916, Bicd1, Braf, Brf1, Brwd1,
Cacfd1, Carf, Cbl, Cc2d2b, Ccdc117, Ccdc171, Ccdc77, Ccnl1, Ccnl2, Cd209c, Cd34, Cd69, Cdc25b, Cdc7, Cdk6, Cenpa, Cep135, Cep43, Cep95, Cfap96, Chd3, Chd6, Chka, Chuk, Ciart,
Clk1, Col26a1, Csdc2, Cspp1, Ctla4, Dclre1c, Ddx3x, Ddx55, Dhtkd1, Dmtf1, Dnah8, Dnaja1, Dnajb1, Dnajb4, Dnajb9, Dpm1, Dynlt1c, Dzip1l, Edaradd, Egr1, Egr2, Eif4a2, Eif4ebp3, Eif5, Epc1,
Ercc6, Fam149b, Fam169b, Fam43a, Fbrs, Fbxl18, Fmo1, Fosb, Gad1, Gem, Gla, Glcci1, GM10478, Gm10521, Gm11688, Gm11960, Gm14117, Gm14391, Gm17131, Gm17132, Gm21092, Gm21244, GM21897, GM21961, Gm42669,
Gm42718, Gm42785, Gm42927, Gm43540, Gm45038, Gm614, Gm6211, Gm6483, Gm6882, Gm8818, Gm9790, Gramd1a, Grtp1, Gsg1l, Gtf2ird2, Hdac7, Hmgb1-ps8, Hnrnph1, Hnrnph3, Hsp90aa1, Hsph1, Ifi213, Ints2, Irf2bp2, Irf4,
Irs2, Jun, Kcna3, Kcna7, Kctd3, Kdm6b, Kl, Klf2, Klf4, Klf6, Krit1, Lcor, Lpp, Lrrk2, Luc7l, Luc7l2, Mafk, Man2a2, Mapk6, Mat2a, Mcoln1, Mid1, Mtcp1, Mtmr7, Neil1,
Nfat5, Nfkbid, Nfkbiz, Nktr, Nlrc3, Nlrp9c, Noct, Myc, Nr4a1, Nr4a2, Ociad2, Ogt, Orai2, Pcf11, Per1, Pim3, Plk2, Pmaip1, Pnpla1, Pnrc1, Polg2, Pot1b, Pou2af3, Ppp1r15a, Prdm2,
Prkab2, Prl8a1, Prokr2, Prpf39, Psg16, Ralgapa2, Rb1, Rbm33, Rbm4b, Rel, Rere, Rhob, Rnpc3, RP23-9C19.1, Rsrc2, Rufy2, Safb, Safb2, Scd3, Scn8a, Sema6a, Senp7, Sfpq, Shfl, Sik2,
Sirt1, Slc10a2, Slc28a2, Slc2a3, Slc38a2, Slc38a6, Snapc3, Srsf5, Srsf6, Stum, Stx16, Stx1b, Tagap, Tardbp, Tasl2, Tcte2, Tctn1, Tgif1, Thada, Tmem130, Tmem245, Tmem72, Tmem86b, Tnfaip3, Tnfrsf10b,
Tnik, Tra2a, Trim39, Trim44, Ttc14, Tubgcp4, Uba1y, Ubald1, Unc80, Utp14b, Vamp2, Veph1, Vmn2r29, Wasf3, Ylpm1, Zbtb10, Zc3h7a, Zfc3h1, Zfp248, Zfp326, Zfp369, Zfp488, Zmynd8, Zrsr2

Down-regulated or lower (250):
Kpna2, Mrpl34, Ly6d, Zfp994, Nbn, Gm8325, Grcc10, Mtln, Ndufa13, Bloc1s1, Atp5mg, Gm10175, Gm8186, Kctd14, Uqcr11, Dpm3, Ighv8-8, Mif, Micos13, AB124611, S100a11, Man2c1, Psmb8, Calhm6, Ptprcap,
Ldha, Rras2, Gpx1, Cox7b, Gadd45gip1, Trmt10c, Mrps34, Atp5mc1, AI467606, Ptpn18, Rps16, Cd79b, Il1rap, Rps19, Zfp830, Polr1h, Gimap9, Rps14, Gm10177, Coxfa4, Slc16a13, Tnfaip8l2, Cmtr2, Clic1, Cox7a2,
Uqcrq, Actb, Tgtp2, Cox6b1, Ankmy2, Itpripl1, Fmc1, Gpsm3, Ndufs6, Myl12b, Pet100, Rps18, Bola2, Rnase6, Slc30a1, Cyba, Riox1, Snrpd2, Tmem115, Gstt2, Cd36, Rps16-ps2, Zfp87, Aldh2, H2aj,
Slc35a3, Rps27, Cox5b, Pltp, Tmem258, Mrps16, Eno1, Prr13, Rps27l, Clec2d, Rpl11, Rps23-ps1, Kcnn4, Nat2, Lcn2, Ltb, Gm13835, Tagln2, Hps6, Rpl41, Snx20, Ndufb3, Cnpy2, Myl6, Eola1,
Gm2a, Ifi27l2a, Rpl18, Tomm7, Ccdc12, Nop10, Klhl9, Tlr6, Sec61b, Etfb, Tmem256, Anxa6, Ifi47, Degs1, Pgk1, Pygo2, Tbca, Nudt19, Timm8b, Rpn2, Lpcat2, Irgm2, Crip1, Dynlt1f, Rpl31-ps8,
GM20390, Rasal1, Lamtor2, Hmox2, Atp5mf, Cnp, Atp5mj, Atox1, Cd52, Zfp97, Atp5f1e, Mea1, Uqcrh, Nid1, Vim, Psmb4, Atp5me, Ciao2b, Tbcc, Alpl, Cxcr5, Rin3, Trex1, Gpaa1, Pycard,
Ndufb10, Smim12, Rabac1, Ebi3, Armc3, Cops9, Gpr146, Arhgap9, Tma7, Igkv3-4, mt-Nd3, Snrnp25, Lsm4, Uqcc3, Hs3st1, Mrgpra2b, Uqcr10, Mrps21, Rps2, Nkiras2, Ass1, Rpl7l1, Lpar6, Snrpf, Psmb2,
Parvg, Atp5po, Ceacam1, 2310011J03Rik, Osm, Pdcd6, Dmac1, Ndufb4c, Anxa4, Timm13, Mrpl43, Phgdh, Banf1, Tor4a, Ints5, Cd4, Hsd17b11, Rpl17, B3galt4, Tomm22, Adora2a, Polr2k, Ap1s1, Ddit4, Zfp119b,
Spcs1, Rpl36, Psme1, Abi3, Slirp, Rbx1, Ms4a4c, Gstp1, Tomm5, Ccdc28b, Mgat2, Arln, Gm7536, Cox7c, Mrpl52, Kti12, Orai3, Tuba1b, S1pr4, Selenow, Sem1, N4bp3, Eif3i, Mettl18, Utp3,
Rinl, Zfp748, Thy1, Rps6ka1, Bak1, Pdlim1, Gfus, Dtx1, Abcb1b, Ndufa2, Prelid1, Sh3bgrl3, Rps27rt, Clip1, Romo1, Plp2, Emp3, mt-Atp8, Uqcrb, Septin9, Mrpl12, Rpl29, Tmem154, Gm15387, Ndufa7

Study: GSE143711
